AC-65-TK51_1uM
Homo sapiens, Harmonizome dataset NIBR DRUG-seq U2OS MoA Box Gene Expression Profiles

Dose=1uM, NS-398, Cyclooxygenase-2 Inhibitors targeting SC5D (Novartis, 4553)

Link: https://pubchem.ncbi.nlm.nih.gov/compound/4553
Set type: drug perturbation
Association: gene-drug perturbation associations by differential expression of gene following drug perturbation
Measurement: gene expression by RNA-seq

Increased expression (5):
BUD31, DDTL, RPS5, UQCC3, BLVRB

Decreased expression (2):
- EFR3A (EFR3 homolog A)
- CISD1 (CDGSH iron sulfur domain 1)
